Gene set: CPC019 A549 24H-BRD-K70714754-10.0
Species: Homo sapiens
Database: Enrichr library LINCS L1000 Chem Pert
Set type: genes differentially expressed after treatment with a drug or compound
Resource: https://clue.io/

Up-regulated or higher (108):
SH3BP5 EXT1 ZWILCH ABCF2 CREB1 ALDH9A1 DSG2 CAST CRYGB NAXD TMPO GULP1 NPRL3 LMO4 NOTCH1 FOXC2 TBC1D1 PHKA1 HNRNPA3 DYNLT3 ATP2B1 ETF1 MEIS3P1 HSPG2 RTN3
COPS8 LRPAP1 QKI CPD KAT8 HECW1 DYRK1B ATXN10 KRT4 KNG1 CRYGA KCNJ13 GCLC CRYGC TRAM2 FOXI1 UBQLN2 ABI2 DLEC1 CHAC1 CBFA2T2 DLGAP4 INF2 CCKAR INO80B
EMG1 PGM5 DCSTAMP APOOL PIGF PSG1 NCR3 EI24 CDC40 GABPB1 KAZALD1 ZXDC FBXO24 DCAF7 KCND2 ITGA4 LMX1B THG1L PSG3 LOC100508797 CHD8 CRBN DTL TCF21 KLHDC8A
CLCNKB NFKBIB ITGA2B JPT2 ATP6V0A1 CTSE ZXDB PKLR MTMR7 ALDH7A1 AKAP13 MSX1 COL4A3 CEP76 APOE THRA ARSD CHRDL1 CD44 CLCN7 NBR1 CCL2 IFT122 NEU2 MAP2K2
RASGRP2 CDH3 TAPBPL COPS7B PRAF2 MLEC AGPAT1 ARHGAP11A

Down-regulated or lower (63):
- CDHR5 (cadherin related family member 5)
- COL4A6 (collagen type IV alpha 6 chain)
- PSMC6 (proteasome 26S subunit, ATPase 6)
- ATRX (ATRX chromatin remodeler)
- CRB1 (crumbs cell polarity complex component 1)
- G3BP2 (G3BP stress granule assembly factor 2)
- ABHD5 (abhydrolase domain containing 5, lysophosphatidic acid acyltransferase)
- EED (embryonic ectoderm development)
- KIF14 (kinesin family member 14)
- DUSP3 (dual specificity phosphatase 3)
- ACO2 (aconitase 2)
- CTTN (cortactin)
- EIF4EBP1 (eukaryotic translation initiation factor 4E binding protein 1)
- PVRIG (PVR related immunoglobulin domain containing)
- SLC1A4 (solute carrier family 1 member 4)
- ABCC3 (ATP binding cassette subfamily C member 3)
- ATF4 (activating transcription factor 4)
- EGFR (epidermal growth factor receptor)
- BABAM2 (BRISC and BRCA1 A complex member 2)
- XYLB (xylulokinase)
- CD86 (CD86 molecule)
- ADCY2 (adenylate cyclase 2)
- BGN (biglycan)
- KIFBP (kinesin family binding protein)
- ABHD2 (abhydrolase domain containing 2, acylglycerol lipase)
- BRF2 (BRF2 general transcription factor IIIB subunit)
- ADCK2 (aarF domain containing kinase 2)
- BLK (BLK proto-oncogene, Src family tyrosine kinase)
- BACH1 (BTB domain and CNC homolog 1)
- BCL2 (BCL2 apoptosis regulator)
- ARID1A (AT-rich interaction domain 1A)
- GM2A (ganglioside GM2 activator)
- B3GALT1 (beta-1,3-galactosyltransferase 1)
- TP53BP1 (tumor protein p53 binding protein 1)
- HLA-DQB1 (major histocompatibility complex, class II, DQ beta 1)
- DCTN5 (dynactin subunit 5)
- HHEX (hematopoietically expressed homeobox)
- CIB2 (calcium and integrin binding family member 2)
- COL8A1 (collagen type VIII alpha 1 chain)
- ATP2A3 (ATPase sarcoplasmic/endoplasmic reticulum Ca2+ transporting 3)
- CD8A (CD8 subunit alpha)
- ACTB (actin beta)
- ANK2 (ankyrin 2)
- STX1A (syntaxin 1A)
- RHEB (Ras homolog, mTORC1 binding)
- SZRD1 (SUZ RNA binding domain containing 1)
- ESR1 (estrogen receptor 1)
- DAXX (death domain associated protein)
- ATP6V1D (ATPase H+ transporting V1 subunit D)
- GUCY1A2 (guanylate cyclase 1 soluble subunit alpha 2)
- PUM2 (pumilio RNA binding family member 2)
- ETHE1 (ETHE1 persulfide dioxygenase)
- BMP8A (bone morphogenetic protein 8a)
- APEH (acylaminoacyl-peptide hydrolase)
- MYL9 (myosin light chain 9)
- CES3 (carboxylesterase 3)
- DPYD (dihydropyrimidine dehydrogenase)
- DNTTIP2 (deoxynucleotidyltransferase terminal interacting protein 2)
- PLSCR1 (phospholipid scramblase 1)
- GABRA4 (gamma-aminobutyric acid type A receptor subunit alpha4)
- CCDC92 (coiled-coil domain containing 92)
- RPP38 (ribonuclease P/MRP subunit p38)
- ARHGAP35 (Rho GTPase activating protein 35)
